# CLDN4

Organism: Homo sapiens
Source: Harmonizome dataset CM4AI KOLF21J CRISPRi Gene Perturbation Atlas
Set type: gene perturbation
Association: gene-gene perturbation associations by differential expression of gene A following perturbation of gene B
Measurement: gene expression by RNA-seq

claudin 4. The protein encoded by this intronless gene belongs to the claudin family. Claudins are integral membrane proteins that are components of the epithelial cell tight junctions, which regulate movement of solutes and ions through the paracellular space. This protein is a high-affinity receptor for Clostridium perfringens enterotoxin (CPE) and may play a role in internal organ development and function during pre- and postnatal life. This gene is deleted in Williams-Beuren syndrome, a neurodevelopmental disorder affecting multiple systems. [provided by RefSeq, Sep 2013] (NCBI Entrez Gene Database, 1364)

Increased expression (220):
RGS4, CDT1, PLK5, SLC5A8, PRSS55, RPL3L, SLC22A16, ANKRD33, LAMP5, FFAR4, TEX19, EVPLL, LOXL4, ZNF99, GSTT2, TMC2, CRTAM, TRPC5OS, ADH6, ADH4, BTN1A1, PRODH2, CNTNAP4, CFHR3, TSGA13,
NYAP2, MUC6, AGTR1, SLC26A4, CHRNG, CHRND, LY86, SLC6A4, NAPSA, RASA4B, RRAD, HBG1, LGI1, OIT3, CRYGN, LGALS4, HMX3, TCEAL4, PODNL1, CD69, SLC28A3, TMEM72, OR2AG1, GJB4, CACNA1E,
HSD3B2, CEP295NL, ASPA, TRIM72, PTGER4, MPP4, MS4A6E, SPATA31G1, ZNF726, C3AR1, ST6GALNAC1, NFASC, CAPN9, PNLIPRP3, TCERG1L, FIMP1, TMPRSS4, IQCF1, HAO2, DEPP1, CSNK2A2IP, SPMAP2L, SPEGNB, CFAP97D2, LHFPL7,
CATSPERZ, CCDC190, JAML, CFAP119, GUCY1B1, IFIT1B, C10orf53, CBLN3, FCGR2B, WNT11, CLEC3A, TRIM60, SNX20, ACHE, OR2A2, NCAN, TAS2R39, NR1I3, OR11A1, FCMR, MAGIX, KL, CDC42BPB, HNF1B, RBMS3,
INSRR, TBX6, MC1R, RABEPK, SLC22A11, ERMN, CRYBB2, SCX, F2RL2, CPA2, CLEC4D, CD248, ENTPD3, C2CD4A, CHI3L2, CYP26B1, AQP7, KCNS1, PMP2, ZNF366, NPPA, ENDOU, GNA15, NIM1K, C11orf16,
HAMP, POF1B, EFCAB3, ZNF80, FBXO41, CLEC1A, ALG5, CASQ1, CNR2, WNT2, ZNF835, EVI2A, SLC36A2, GOLGA8T, CHST5, MOS, SEL1L2, ASTL, YY1AP1, PTPN20, PTPN22, SPEF1, LY96, CFDP1, NTN5,
ADGRD1, NCR3, ITGA8, ITIH6, MMP12, PADI6, TMPRSS15, CCNO, CIB4, CIB3, CD8A, SLC8A1, MXD3, APOL6, STOML3, NRGN, SERTM1, ALDH8A1, NKD1, FGF4, FGF6, PCDHGA11, TPRX1, DSPP, CLEC2A,
CD226, CLCA1, ANKUB1, TMEM52, ITLN1, CARD9, OR13A1, MCTP1, SPRN, DBX2, CSF3R, FUT5, LST1, DCAF8L2, PRND, KCNC1, RAMP1, MLXIP, CAPN6, ING3, C6orf141, PRKAG2, NUTM2E, BGLAP, UTP4,
ARMC3, GOLGA5, ZNF511, CCDC85B, WFDC8, TLL2, SETD1B, ARVCF, KCNK4, KCNIP3, CAVIN4, PDE7A, SRPK1, ARAP3, CDK1, SLCO1B1, LAMTOR3, SEL1L, GRINA, ZNF155

Decreased expression (95):
AGBL1, MANEAL, CRYBA4, EMCN, INSL6, MTA2, OVOL1, CIC, CCR6, LY6H, SCAPER, STXBP3, SLC10A6, GHRHR, TOMM5, CFAP45, SS18L1, TGM1, CDC14B, TDRD3, AKAP7, NIPSNAP3B, SLC46A1, HGF, HES7,
DMP1, MAP1LC3C, DHCR24, CHGB, TFPI2, GABRA4, TGFB3, NRROS, AMBP, ME1, KCNT1, VSTM1, IRAG2, RIPPLY2, TF, RLN1, ATP10B, LOC124904542, RGS7, SLC25A34, MMAA, LIPT2-AS1, SYT5, STS, ZPBP,
LRP2, PCDHGA9, ABCD4, SLC1A7, MMP3, ACBD5, SLC14A1, PSMD4, EFCAB9, KCNF1, ZFHX2, GNL3L, PDF, APBB1IP, PNLIPRP2, SFRP4, PCDHGA7, SLC35H1, EGR1, RIC3, SLC7A14, PBRM1, DNAH3, BHLHA15, NPIPB7,
SLC4A9, DUS2, IFT52, CHIC2, TMEM38B, GFOD2, ZNF761, SCARF2, PIF1, IGSF3, ECHDC1, PTPN9, KYAT3, TESC, CATSPERG, SREBF2, IGSF11, EPHA1, PINLYP, PARP4
